# CRCGN015_MCF10A_48H:C07

Organism: Homo sapiens
Source: Harmonizome dataset Carcinogenome Chemical Perturbation Carcinogenicity Signatures
Set type: small molecule perturbation
Association: gene-small molecule perturbation associations by differential expression of gene following small molecule perturbation
Measurement: gene expression by L1000 assay

15-delta-prostaglandin-j2 2.0 um perturbation at 48 h in MCF10A (Carcinogenome)

Increased expression (166):
HMOX1, NUCB2, GLRX, TXNRD1, HERPUD1, GFPT1, TM9SF2, ARF4, SQSTM1, POLD4, DNAJB2, CLTC, IFT20, HDLBP, CYB561D2, NANS, ARFGAP3, AKTIP, SEC13, ZNF226, WIPI1, PHKA1, CDK5RAP2, LOC112694756, GOLGA3,
GMPPA, TXNDC15, COPB1, FKBP14, COPB2, RABAC1, AKR1B10, SKIC2, GORASP2, MED8, P4HA2, SEC24A, KCNK1, ACBD3, EIF2AK3, TMEM214, LRP10, MAGEH1, WIF1, ARPC3, ISG20, KDELR3, FAM114A1, MAGED2, ARMCX3,
SEC24C, GOLT1B, COPZ2, UFM1, YIF1A, GMPPB, DNAJB9, PRRC1, NDEL1, AKR1C1, BNIP3, YIPF2, CD55, MINDY1, GCLM, SIL1, PRAF2, SLC39A7, MAGED1, TMCO1, EMC7, MS4A1, TFG, GPX2, CBR1,
UFL1, YIPF3, CHMP2A, MMAB, SLC25A20, SLC50A1, ACAP2, BCAS1, ULBP2, KDELR2, ATG7, ALAS1, SECISBP2L, AKR1C3, TMEM208, GOLGB1, COPG1, SEC22B, FICD, FAM8A1, CES1, YME1L1, LGSN, ELOVL1, SERP1,
CREB3L4, EDEM1, KLHDC2, GOLGA1, DAD1, UCHL3, GK, SEC61B, TALDO1, DEF8, PSMC4, NECAP1, GABARAPL1, ITFG1, ACOT13, EIF2B2, GCLC, ITPRID2, AKR1A1, SCFD1, SEC31A, TSG101, CALCOCO1, RER1, MANF,
TRIM16, WBP1L, ZNHIT1, CDK2AP2, CYP11B2, BLVRB, MYDGF, LGALS8, SRPRB, TEX2, SAR1B, SDF2, TMBIM4, DYNLT3, ALDH3A1, P4HA1, GOLGA2, RND1, TSLIG3A, EMC3, DNASE2, OSTF1, SAP30BP, STX5, TRIM52,
ZNF536, ZNF222, TREM1, DDX10, OSGIN1, SLC35E1, AMZ2, FKBP11, TRIM13, HEMK1, TFF1, LHB, SEC16A, SRP54, ARCN1, TMEM255A

Decreased expression (116):
- ANXA3 (annexin A3)
- MSMO1 (methylsterol monooxygenase 1)
- CDC25B (cell division cycle 25B)
- SLC35F2 (solute carrier family 35 member F2)
- SLC2A6 (solute carrier family 2 member 6)
- HADH (hydroxyacyl-CoA dehydrogenase)
- HEBP1 (heme binding protein 1)
- MYC (MYC proto-oncogene, bHLH transcription factor)
- DNAJA3 (DnaJ heat shock protein family (Hsp40) member A3)
- NAGPA (N-acetylglucosamine-1-phosphodiester alpha-N-acetylglucosaminidase)
- RUVBL1 (RuvB like AAA ATPase 1)
- STMN1 (stathmin 1)
- DCK (deoxycytidine kinase)
- KIF20A (kinesin family member 20A)
- MELK (maternal embryonic leucine zipper kinase)
- IARS2 (isoleucyl-tRNA synthetase 2, mitochondrial)
- TTK (TTK protein kinase)
- KIF11 (kinesin family member 11)
- SNRPA (small nuclear ribonucleoprotein polypeptide A)
- CASP8AP2 (caspase 8 associated protein 2)
- KIF18B (kinesin family member 18B)
- MCUR1 (mitochondrial calcium uniporter regulator 1)
- TOP2A (DNA topoisomerase II alpha)
- NDC1 (NDC1 transmembrane nucleoporin)
- FOXM1 (forkhead box M1)
- LAP3 (leucine aminopeptidase 3)
- CEBPZ (CCAAT enhancer binding protein zeta)
- HMG20B (high mobility group 20B)
- NCAPD3 (non-SMC condensin II complex subunit D3)
- DTL (denticleless E3 ubiquitin protein ligase adapter)
- COG7 (component of oligomeric golgi complex 7)
- MYBL2 (MYB proto-oncogene like 2)
- DNMT3B (DNA methyltransferase 3 beta)
- LY6E (lymphocyte antigen 6 family member E)
- SPDL1 (spindle apparatus coiled-coil protein 1)
- BTBD2 (BTB domain containing 2)
- CAPN15 (calpain 15)
- CDC20 (cell division cycle 20)
- DDX54 (DEAD-box helicase 54)
- HMGB2 (high mobility group box 2)
- CDK2 (cyclin dependent kinase 2)
- CCNA2 (cyclin A2)
- PALB2 (partner and localizer of BRCA2)
- TARBP1 (tRNA guanosine 2 -O-methyltransferase TARBP1)
- KIF15 (kinesin family member 15)
- TCEAL4 (transcription elongation factor A like 4)
- HDAC2 (histone deacetylase 2)
- CRYBG1 (crystallin beta-gamma domain containing 1)
- USP39 (ubiquitin specific peptidase 39)
- CARHSP1 (calcium regulated heat stable protein 1)
- NCAPG2 (non-SMC condensin II complex subunit G2)
- PUS7 (pseudouridine synthase 7)
- NUP205 (nucleoporin 205)
- ENOPH1 (enolase-phosphatase 1)
- PUS1 (pseudouridine synthase 1)
- LMNB1 (lamin B1)
- CCNB2 (cyclin B2)
- FDFT1 (farnesyl-diphosphate farnesyltransferase 1)
- NOP14 (NOP14 nucleolar protein)
- FLNA (filamin A)
- CDK1 (cyclin dependent kinase 1)
- TROAP (trophinin associated protein)
- MCMBP (minichromosome maintenance complex binding protein)
- DDX60 (DExD/H-box helicase 60)
- UBE2C (ubiquitin conjugating enzyme E2 C)
- KIF14 (kinesin family member 14)
- POLE2 (DNA polymerase epsilon 2, accessory subunit)
- NSDHL (NAD(P) dependent 3-beta-hydroxysteroid dehydrogenase NSDHL)
- RNPS1 (RNA binding protein with serine rich domain 1)
- ASPM (assembly factor for spindle microtubules)
- ISOC1 (isochorismatase domain containing 1)
- CHAF1A (chromatin assembly factor 1 subunit A)
- ASF1B (anti-silencing function 1B histone chaperone)
- SPC25 (SPC25 component of NDC80 kinetochore complex)
- KIF4A (kinesin family member 4A)
- TTC27 (tetratricopeptide repeat domain 27)
- CHRNA5 (cholinergic receptor nicotinic alpha 5 subunit)
- GINS1 (GINS complex subunit 1)
- CARM1 (coactivator associated arginine methyltransferase 1)
- HOXA10-HOXA9 (HOXA10-HOXA9 readthrough)
- SUPT16H (SPT16 homolog, facilitates chromatin remodeling subunit)
- TWNK (twinkle mtDNA helicase)
- H1-10 (H1.10 linker histone)
- CDKN1B (cyclin dependent kinase inhibitor 1B)
- HACD3 (3-hydroxyacyl-CoA dehydratase 3)
- PHACTR4 (phosphatase and actin regulator 4)
- ADGRE5 (adhesion G protein-coupled receptor E5)
- PFAS (phosphoribosylformylglycinamidine synthase)
- MLST8 (MTOR associated protein MLST8)
- PRC1 (protein regulator of cytokinesis 1)
- NEK2 (NIMA related kinase 2)
- WDR18 (WD repeat domain 18)
- RIOX1 (ribosomal oxygenase 1)
- SLC25A10 (solute carrier family 25 member 10)
- SUMF2 (sulfatase modifying factor 2)
- RMI1 (RecQ mediated genome instability 1)
- MRPS27 (mitochondrial ribosomal protein S27)
- CHEK1 (checkpoint kinase 1)
- DHX15 (DEAH-box helicase 15)
- CDC7 (cell division cycle 7)
- PDLIM1 (PDZ and LIM domain 1)
- TCOF1 (treacle ribosome biogenesis factor 1)
- TAF5 (TATA-box binding protein associated factor 5)
- ZWINT (ZW10 interacting kinetochore protein)
- FIRRM (FIGNL1 interacting regulator of recombination and mitosis)
- CKAP2 (cytoskeleton associated protein 2)
- CENPU (centromere protein U)
- MDN1 (midasin AAA ATPase 1)
- RFC3 (replication factor C subunit 3)
- MTA2 (metastasis associated 1 family member 2)
- LSM5 (LSM5 homolog, U6 small nuclear RNA and mRNA degradation associated)
- CEP55 (centrosomal protein 55)
- SLC43A3 (solute carrier family 43 member 3)
- GALP (galanin like peptide)
- MTHFD1 (methylenetetrahydrofolate dehydrogenase, cyclohydrolase and formyltetrahydrofolate synthetase 1)
- TPX2 (TPX2 microtubule nucleation factor)
